Gemcitabine_SNU-423
Homo sapiens, Harmonizome dataset Tahoe Therapeutics Tahoe 100M Perturbation Atlas

Gemcitabine perturbation in SNU-423 cell line (Tahoe Therapeutics)

Set type: drug perturbation
Association: gene-drug perturbation associations by differential expression of gene following drug perturbation
Measurement: gene expression by RNA-seq

Increased expression (100):
MYH9, CADM1, HSP90AB1, EEF2, ZMIZ1, TIPARP, HSP90B1, LDHA, HDAC9, STC2, EEF1A1, CALR, EXT1, SMAD3, VEGFA, HIVEP2, APLP2, SQSTM1, HIPK2, B2M, PABPC1, SPTBN1, SFTPA2, ADM, CD44,
UGCG, HNRNPA2B1, PPP1R15A, APP, ENO1, COL6A3, CANX, IGFN1, LPP, VCAN, FRMD4A, USP9X, NAV2, ARRDC3, RPS12, NPM1, HLA-E, FAM107B, ANKS1B, SNX9, P4HA1, TBC1D8, PCBP2, HLA-A, HYCC1,
SPTAN1, RPS2, BNIP3L, RUNX2, HUWE1, LAMC1, NAP1L1, NEDD4L, RPL7A, HPCAL1, ZBTB38, CLTC, TPT1, EIF4B, EIF3A, NFE2L1, HNRNPA1, TPM3, ABTB2, SRRM2, FLNA, RPL4, MACF1, GOLGB1, OPTN,
EIF4G2, HSPA8, PKM, TMF1, TNFAIP3, EEF1G, NFE2L2, IPO7, ATF3, RPL3, HSPA9, PTPRK, SLK, TXNRD1, YWHAG, SMG1, PGM3, JMJD1C, CEP250, DYNC1H1, NR3C1, AFF4, COPA, SPAG9, USP34

Decreased expression (100):
- TMSB10 (thymosin beta 10)
- MARCKS (myristoylated alanine rich protein kinase C substrate)
- GAPDH (glyceraldehyde-3-phosphate dehydrogenase)
- VIM (vimentin)
- DCBLD2 (discoidin, CUB and LCCL domain containing 2)
- IQCJ-SCHIP1 (IQCJ-SCHIP1 readthrough)
- VCL (vinculin)
- GLIS3 (GLIS family zinc finger 3)
- ZMYND8 (zinc finger MYND-type containing 8)
- FN1 (fibronectin 1)
- IGFBP3 (insulin like growth factor binding protein 3)
- FTL (ferritin light chain)
- ELL2 (elongation factor for RNA polymerase II 2)
- PGK1 (phosphoglycerate kinase 1)
- TANC2 (tetratricopeptide repeat, ankyrin repeat and coiled-coil containing 2)
- P4HA2 (prolyl 4-hydroxylase subunit alpha 2)
- DIAPH2 (diaphanous related formin 2)
- SCD (stearoyl-CoA desaturase)
- NDRG1 (N-myc downstream regulated 1)
- SPARC (secreted protein acidic and cysteine rich)
- PTMA (prothymosin alpha)
- SDK1 (sidekick cell adhesion molecule 1)
- PDE10A (phosphodiesterase 10A)
- GNAS (GNAS complex locus)
- BASP1 (brain abundant membrane attached signal protein 1)
- FRMPD4 (FERM and PDZ domain containing 4)
- TENM2 (teneurin transmembrane protein 2)
- RPS21 (ribosomal protein S21)
- ACTG1 (actin gamma 1)
- PTPN12 (protein tyrosine phosphatase non-receptor type 12)
- RBMS3 (RNA binding motif single stranded interacting protein 3)
- RPL19 (ribosomal protein L19)
- PHLDB2 (pleckstrin homology like domain family B member 2)
- FTH1 (ferritin heavy chain 1)
- SFRP1 (secreted frizzled related protein 1)
- NAV1 (neuron navigator 1)
- RPL35A (ribosomal protein L35a)
- FNDC3B (fibronectin type III domain containing 3B)
- TFPI (tissue factor pathway inhibitor)
- LOX (lysyl oxidase)
- CALD1 (caldesmon 1)
- KLF6 (KLF transcription factor 6)
- NAMPT (nicotinamide phosphoribosyltransferase)
- PNRC1 (proline rich nuclear receptor coactivator 1)
- UBE2E2 (ubiquitin conjugating enzyme E2 E2)
- NABP1 (nucleic acid binding protein 1)
- PALLD (palladin, cytoskeletal associated protein)
- NRN1 (neuritin 1)
- RTN4 (reticulon 4)
- IMMP2L (inner mitochondrial membrane peptidase subunit 2)
- RPS19 (ribosomal protein S19)
- AKAP12 (A-kinase anchoring protein 12)
- LRRFIP1 (LRR binding FLII interacting protein 1)
- PLIN2 (perilipin 2)
- RAI14 (retinoic acid induced 14)
- PPARD (peroxisome proliferator activated receptor delta)
- ANXA2 (annexin A2)
- MT2A (metallothionein 2A)
- SLC22A4 (solute carrier family 22 member 4)
- WTAP (WT1 associated protein)
- RPL38 (ribosomal protein L38)
- RIGI (RNA sensor RIG-I)
- IFI16 (interferon gamma inducible protein 16)
- GPC6 (glypican 6)
- SBF2 (SET binding factor 2)
- NPEPPS (aminopeptidase puromycin sensitive)
- TPM1 (tropomyosin 1)
- PFN1 (profilin 1)
- SLC8A1 (solute carrier family 8 member A1)
- WDR45B (WD repeat domain 45B)
- HMGA2 (high mobility group AT-hook 2)
- S100A9 (S100 calcium binding protein A9)
- RAI1 (retinoic acid induced 1)
- ARFGEF3 (ARFGEF family member 3)
- OSMR (oncostatin M receptor)
- OGA (O-GlcNAcase)
- PAPPA (pappalysin 1)
- DEK (DEK proto-oncogene)
- SERPINE1 (serpin family E member 1)
- PRR16 (proline rich 16)
- RPL34 (ribosomal protein L34)
- EGR1 (early growth response 1)
- TNNC1 (troponin C1, slow skeletal and cardiac type)
- LRRC7 (leucine rich repeat containing 7)
- RNF24 (ring finger protein 24)
- RPL36 (ribosomal protein L36)
- STK17A (serine/threonine kinase 17a)
- ZHX2 (zinc fingers and homeoboxes 2)
- RPL32 (ribosomal protein L32)
- ZNFX1 (zinc finger NFX1-type containing 1)
- RPLP1 (ribosomal protein lateral stalk subunit P1)
- ADAM12 (ADAM metallopeptidase domain 12)
- ACTN4 (actinin alpha 4)
- ABCA1 (ATP binding cassette subfamily A member 1)
- DST (dystonin)
- BTG1 (BTG anti-proliferation factor 1)
- SLC38A1 (solute carrier family 38 member 1)
- AHNAK (AHNAK nucleoprotein)
- TNFSF10 (TNF superfamily member 10)
- COL1A1 (collagen type I alpha 1 chain)
